Organism: Homo sapiens
Source: Harmonizome dataset Carcinogenome Chemical Perturbation Carcinogenicity Signatures
Set type: small molecule perturbation
Association: gene-small molecule perturbation associations by differential expression of gene following small molecule perturbation
Measurement: gene expression by L1000 assay

Increased expression (14):
ACAA1 TBX2 KLHL21 BMP4 SLC37A4 ADO ANO1 DHRS2 WIF1 ZMIZ1 SNAP25 CCL2 ABT1 MSRA

Decreased expression (18):
- GOLT1B (golgi transport 1B)
- HSPA8 (heat shock protein family A (Hsp70) member 8)
- HAT1 (histone acetyltransferase 1)
- COG2 (component of oligomeric golgi complex 2)
- ITGAE (integrin subunit alpha E)
- TXNDC9 (thioredoxin domain containing 9)
- CD81 (CD81 molecule)
- PPP2R5E (protein phosphatase 2 regulatory subunit B'epsilon)
- SGK1 (serum/glucocorticoid regulated kinase 1)
- UBE3C (ubiquitin protein ligase E3C)
- PCCB (propionyl-CoA carboxylase subunit beta)
- HMG20B (high mobility group 20B)
- RGS2 (regulator of G protein signaling 2)
- HSPA1A (heat shock protein family A (Hsp70) member 1A)
- S100A8 (S100 calcium binding protein A8)
- HOXA5 (homeobox A5)
- TLE1 (TLE family member 1, transcriptional corepressor)
- HIF1A (hypoxia inducible factor 1 subunit alpha)

Set: CRCGN017_MCF10A.WT.HP_24H:D04
s26948 10.0 um perturbation at 24 h in MCF10A.WT.HP (Carcinogenome)
